Thimerosal-10 mg/kg in Water-Rat-Brain-5d
Rattus norvegicus, Enrichr library DrugMatrix

Set type: genes differentially expressed in rat or human cells and tissues after a compound
Resource: https://ntp.niehs.nih.gov/drugmatrix/

Up-regulated or higher (304):
Hrg, Btbd1, Scg5, Ptgds, Tmem50b, Cops4, Rpl12, Hnrnpk, Gstm5, Dab2ip, Cmpk1, Smim14, Rhot1, S100a13, Psma4, Wtap, Cd74, Calm3, Pgap6, Fn3k, Pfdn1, Gdi2, Dbndd2, Wscd1, Ptpn11,
Elmod1, Igfbp2, Akt1, Bcas1, Nrep, Slc6a1, Eif5, Npm1, Sdhb, Glcci1, Rnps1, Eef2, Mast3, Stmn1, Serpini1, Trappc13, Exosc7, Sub1, Ppp3ca, Sod2, Srsf11, S100a16, Vsnl1, Slc12a2, Hspe1,
Vmp1, Phyhip, Ndufs7, Selenof, Pip4k2a, Pcmtd2, Fam107a, Zfp36l1, Fos, Cav1, Ccng1, Zeb1, Mxd4, Tmed7, Dapk1, Pdia3, Asic3, Ccdc47, Ier2, Tfrc, Txnip, Prdx2, Sncg, Nlgn2, Ccdc12,
Ankrd13c, Maf1, Neurod1, Cops9, Pcsk1n, Ak3, Ssr2, Eif4g2, Vps51, Fbxo2, Cspg5, Snx3, Sec11a, Hnrnpm, Tmem38a, S100a4, Fbxw11, Cacna2d3, Golga7, Atp6v1c1, Mrpl28, Wbp2, Atrnl1, Hmgn1, Inhbe,
Nudt16l1, Tagln2, Junb, Ndrg4, Tppp3, Nap1l4, Sort1, Gpr37l1, Cd63, Hmga2, Wdr37, C17h6orf62-ps1, Slc38a2, Rab6a, Mbd3, Swi5, Nedd4, Zfp330, Micos10, Timm13, Plk2, Ppp1r9b, Atp5mc3, Ddc, Akr1a1,
Ldhb, Timm10, Dnaja2, Synj1, Kctd1, Rnd2, Syt4, Sptlc1, Atp5f1d, Mat2b, Kat2b, Cisd1, Rpl23, Aldoc, Cdc50a, Dync1li2, Rnpep, Wdr13, Stip1, Serbp1, Htra3, Selenoi, Clp1, Atp5mc2, Laptm4b,
Mmd2, Plp1, Slc12a5, Gabbr1, Ttc1, Churc1, Hmgn3, Arf4, Plekhb1, Zwint, Sephs2, Rpl39, Wls, Apoe, Copa, Ppa1, Use1, Tyrobp, Tmem9b, Scn1b, Egr4, Ppp3r1, Higd2a, Stt3b, Pfdn5,
Bzw1, C1qtnf4, Mt3, Marchf6, Snrnp27, Psmb7, Phpt1, C1qbp, Pan3, Tprg1l, Cnot10, Rpl10, Il16, Adnp, Fbxo7, Txn1, Sv2b, Med25, Ddx6, Rit2, Popdc2, Slc48a1, Acsl4, Napa, Hprt1,
Mesd, Tspan3, Rps10, Atp6v1a, Ube2v2, Ndufb11, Apod, Purg, Hipk1, Canx, Selenow, Acaa2, Large1, Syngr3, Hopx, Mrps33, Tsen34, Rab11a, Acsl3, Adi1, Capn15, Nisch, Itga7, Sf3b2, Cnot7,
Fkbp1a, Rere, Bckdhb, Gsta2, Sec22b, Selenop, Cdipt, Rps19, Ndufa5, Lrrc57, Rmnd5a, Atp1a3, Mrps5, Trir, Lsm14a, Ndrg1, Map3k12, Ppp2r1b, Septin4, Prps1, Csrp1, Paqr6, Rtn2, Glod5, Htra1,
Ly6h, Syt5, Cnn3, Cbln1, Rnasek, Gpr21, Acly, Axin1, Snx5, Pecr, Tmem59l, Rgs2, Id3, Btg2, Rap1gap, Mrpl17, Ipo7, Mdh1, Armcx2, Tubb4b, H2ax, Trim35, Rpl10a, Mbp, Pip5k1c,
Rims1, Bltp1, Pttg1ip, Id1, Cnksr2, RGD1561181, Dennd5a, Lrrc4c, Tmem50a, Nme2, Adora3, Gamt, Penk, Uba2, Rdh14, Phb2, Rab3a, Rnase4, Gstt3, Ldha, Ppp2r5c, Nek7, Bsg, Nploc4, Pdp1,
Atp6ap2, Cbs, Tm9sf2, Cs

Down-regulated or lower (296):
Acap3, Acta2, Adora1, Adra1b, Adra2b, Ahdc1, Alas1, Alb, Amfr, Ank2, Ap2m1, Apc, Apoa1, Apoo, Araf, Arhgap21, Arhgap44, Arpc1a, Atp13a2, Atp1b1, Atp2b1, Atp5f1a, Atp5mc1, Atp5mf, Atp7b,
Bach1, Bag6, Baiap2, Bex3, Bok, Brk1, Cabp1, Cacnb3, Calm2, Camk2a, Camk2b, Camk2n1, Cbll1, Cbx6, Ccnk, Ccnt2, Ccr5, Cdip1, Cfl1, Chd3, Chgb, Chmp5, Chst10, Chst2, Cic,
Clcn1, Cldnd1, Clip2, Clta, Cltc, Clu, Cope, Cox17, Cox7b, Cplx2, Crmp1, Crym, Csde1, Cstpp1, Cul7, Cx3cl1, Ddn, Dennd1a, Dlgap4, Dnpep, Dusp3, Dync1i1, Dynll1, Eef1g, Eif3h,
Elfn2, Etv5, Ewsr1, Fabp1, Fabp2, Faim2, Fam32a, Fbxo11, Ar, Fem1b, Fth1, Fyttd1, Galnt16, Galnt2, Gda, Glrx3, Glul, Gnb1, Gpm6a, Gria2, Grm3, Hal, Hand1, Hdac11, Hk1,
Hmgb1, Hp1bp3, Hsbp1, Hspa5, Hspa8, Hypk, Ibsp, Id2, Ift38, Impact, Ip6k1, Isg20l1, Itm2c, Kcna2, Kcnb1, Kdm5b, Khk, Kifap3, Klc1, Klc2, Kmt2b, Lamp1, Lrp1, Lrpprc, Luc7l2,
Lypla2, Lzts1, Mag, Map1b, Map2k5, Mapt, Mbtps1, Mdh2, Med24, Meg3, Mif, Mllt6, Mmp14, Mob4, Mrfap1, Mrpl11, Mycbp2, Myo9b, Nap1l1, Ncdn, Ndfip1, Ndufb10, Ndufb5, Ndufb8, Ndufs2,
Ndufs6, Necap1, Negr1, Nell2, Nme1, Nnat, Nptn, Nptxr, Nrbp1, Nrsn1, Nsf, Nsmf, Ntm, Nudt3, Ola1, Olig1, Os9, Pabir1, Pcbp1, Pcsk7, Pcyt1a, Pde10a, Pfdn2, Pgrmc1, Phldb1,
Pklr, Plcg1, Plcxd3, Plpp6, Polr2f, Ppp1r18, Ppp1r21, Ppp2cb, Prelid1, Prkar1a, Prph, Prrt1, Psmb4, Psmc5, Psmd2, Pth2r, Ptn, Ptpra, Pts, Qki, Rab26, Ran, Rasl10b, Retsat, Rfc1,
RGD1565157, Rhbdd3, Rph3a, Rpl29, Rpl32, Rpl35a, Rpl6, Rps17, Rps3a, Rps7-ps20, Rps8, Rraga, Rtl8a, Rtn1, Rtn4, S100pbp, Sae1, Sarnp, Scd2, Scoc, Sec61a2, Sert1, Setd1a, Sgcb, Sgta,
Sh3bgrl3, Sirt2, Slc17a7, Slc25a3, Slc25a4, Slc30a9, Slc39a10, Slc6a18, Smad5, Smap2, Smim48, Smim7, Smim8, Smpd1, Sncb, Sod1, Sorbs1, Spag9, Sparcl1, Spetex2gl1, Spns1, Spop, Sptbn1, Sptbn2, Src,
Sst, St3gal5, Stau2, Stmn2, Stmn3, Stx1b, Sulf2, Sult2a2, Syndig1, Tac1, Tacr1, Tcf4, Tent4b, Tgoln2, Tmed9, Tmem147, Tollip, Tomm20, Tomm34, Tpsb2, Trak2, Trio, Tsc2, Tsc22d1, Ttc7b,
Tuba1b, Tubb2a, U2af1l4, Uchl1, Unc5a, Uqcc2, Uqcrc2, Uqcrh, Usp32, Vdac2, Vdac3, Vps4a, Wdr1, Wrnip1, Xpo1, Yars1, Ybx1, Ywhae, Ywhag, Ywhah, Zc3h15-ps3
